Organism: Homo sapiens
Source: Harmonizome dataset Tahoe Therapeutics Tahoe 100M Perturbation Atlas
Set type: drug perturbation
Association: gene-drug perturbation associations by differential expression of gene following drug perturbation
Measurement: gene expression by RNA-seq

Increased expression (100):
VIM HILPDA RPL23 SMC4 RACK1 RPS3 BZW1 PKM SREK1 ANP32B AKAP13 SYNCRIP RNF145 HSP90AA1 FTH1 DIAPH3 CSDE1 TPI1 NAMPT CSNK1A1 KIAA1958 DGKD PPP1R12A MAP3K20 ENO1
RPS12 BRAF PNISR RPS17 ABL1 EIF2S2 HMGB1 PDE8A TPM4 NBAS UBAC2 PRC1 EEF2 RPL35 HLTF RPL12 NUP58 RPL7 FTL SKP1 CEP295 NACA CAVIN1 TOP1 JMJD1C
APP SEPTIN2 LCORL GPR107 MKI67 SEC13 RAD23B KIAA1328 HNRNPU VDAC1 ATXN2L RSF1 TTK TM9SF4 ARHGAP21 TUBA1B BRWD3 HSP90AB1 ATRX ALKBH5 MNAT1 SET FAM193A TMSB10 ARL6IP1
SCD SNRNP200 RPL13A PDIA3 CSE1L RNF213 KDM3A FAM216A CDC42EP3 SUCO ZMYND8 C6orf62 CREBBP RALA MED13L PRKDC TNPO3 RPS8 RPS28 SLF1 CDC25C CUL3 CTNNB1 TMBIM4 ATL2

Decreased expression (100):
GAPDH, MACF1, DST, PLOD2, RBM39, ATM, IGFBP3, HIVEP2, SLC38A2, UGCG, CD44, IGF2BP2, N4BP2L2, AGAP1, SAMD4A, UACA, SPAG9, ERBIN, PALM2AKAP2, AKAP12, ASAP2, ABTB2, MTHFD1L, BIRC3, IGF2,
ANKRD12, APBB2, OSMR, FMNL2, GOLGA4, IARS1, GOLGB1, RIGI, WNK1, CENPF, CPNE1, YBX3, TAS2R14, SMURF2, TAOK1, NCEH1, DOCK4, KMT2A, PICALM, SERPINE2, DDX5, MAP4K4, ARHGAP26, NALCN, DDX24,
TRPC4AP, DLGAP4, SLC4A7, FLNB, ATP9B, S100A10, KCNMA1, NT5E, TJP2, ZSWIM6, PRKCA, POTEF, PTK2, OSBPL6, NDRG1, GLS2, MBNL2, AHNAK, SMAD3, GPC5, NEDD4L, FN1, RALY, TANC2, EXT1,
SETD5, LMO7, CEMIP2, IGF2BP3, FBXL7, ZBTB38, SENP6, RAI14, ERC1, KANSL1, NR3C1, MYO9B, FUS, SPOCK1, FBXL20, ANO6, EIF4G3, EFL1, CD2AP, ETS1, NRDC, JARID2, FOXO3, P4HA1, ARFGEF3

Gene set: Tetracycline (hydrochloride)_SW 1271
Tetracycline (hydrochloride) perturbation in SW 1271 cell line (Tahoe Therapeutics)
